Set: AC-37-OZ52_1uM
Species: Homo sapiens
Database: Harmonizome dataset NIBR DRUG-seq U2OS MoA Box Gene Expression Profiles
Description: Dose=1uM, 8-(2-Chloro-6-fluoro-3,5-dimethoxyphenyl)-N-(5-((4-ethylpiperazin-1-yl)methyl)pyridin-2-yl)quinoxaline-5-carboxamide, FGFR3 gene inhibitor targeting FGFR3 (Novartis, 44513533)
Link: https://pubchem.ncbi.nlm.nih.gov/compound/44513533
Set type: drug perturbation
Association: gene-drug perturbation associations by differential expression of gene following drug perturbation
Measurement: gene expression by RNA-seq

Increased expression (150):
PHGDH, EIF4EBP1, HSPB1, BLVRB, RPS19, GPX4, SLC3A2, RPL19, MZT2B, MDK, RPL28, FTL, FAU, RPL37, MRPL13, RPL18, TMSB10, RPLP1, PRDX5, NUPR1, COX5B, C1orf198, GSTP1, RPS5, RPS15,
S100A10, RPS10, C12orf57, CLU, DDIT4, COX6B1, NNMT, RPL13A, CRYAB, MZT2A, PYCR1, SERF2, ATF4, RPL8, ALKBH7, ASS1, RPS9, NDUFA3, TNNI3, KRT17, PCK2, COX6A1, RPL18A, PHPT1, UPP1,
UBC, RPL15, ECI1, FTH1, LAGE3, RPL36, APOBEC3B, MRPL52, RPS27, TAGLN, C19orf33, PFDN5, SSR4, TRIM16, RPL35, NQO1, UBB, GABARAP, S100A11, SLC1A5, SCAND1, RPS21, MAGED2, RPL32, SSC4D,
FES, NDUFS8, VPS28, RPS3, LY6E, RPS11, CHAC1, NDUFA9, TMEM219, RPS26, RPS29, RPLP2, NDUFB11, RPL38, GSDMD, UBA52, BEST1, SQSTM1, ERGIC3, NDUFB9, UBL4A, RNASEH2C, OAZ1, GAPDH, HCFC1R1,
NDUFB7, MYL9, RYR2, COMTD1, CLPTM1L, SELENOW, NAA38, LAMTOR4, CISD3, ELOB, NDUFA13, S100A6, VAT1, NAXE, UQCR11, PAFAH1B3, RPL22, TMEM160, RPL35A, HSD17B10, RHOC, RACK1, PSMB6, EIF3G, SUN3,
APRT, EEF1D, NUBP2, RPS18, CAVIN1, BLOC1S1, FGF21, S100A9, BOK, TMEM256, MYL12B, COPE, CSDC2, TMEM255B, RPL31, RPS17, CST3, SELENOM, PDLIM2, TNFRSF12A, EDF1, GPX1, ZNRD2, RPL41, CCNI

Decreased expression (51):
- RPL11 (ribosomal protein L11)
- RXYLT1 (ribitol xylosyltransferase 1)
- NFKBIA (NFKB inhibitor alpha)
- RBPJ (recombination signal binding protein for immunoglobulin kappa J region)
- MYL6 (myosin light chain 6)
- LRRC37B (leucine rich repeat containing 37B)
- COTL1 (coactosin like F-actin binding protein 1)
- HRNR (hornerin)
- SMYD2 (SET and MYND domain containing 2)
- TGM2 (transglutaminase 2)
- SERTAD4 (SERTA domain containing 4)
- CMTM3 (CKLF like MARVEL transmembrane domain containing 3)
- YBX1 (Y-box binding protein 1)
- FRMD5 (FERM domain containing 5)
- P4HA2 (prolyl 4-hydroxylase subunit alpha 2)
- RAN (RAN, member RAS oncogene family)
- HNRNPA2B1 (heterogeneous nuclear ribonucleoprotein A2/B1)
- PGK1 (phosphoglycerate kinase 1)
- SAV1 (salvador family WW domain containing protein 1)
- UBAP2 (ubiquitin associated protein 2)
- PALLD (palladin, cytoskeletal associated protein)
- CAPN2 (calpain 2)
- EIF2S1 (eukaryotic translation initiation factor 2 subunit alpha)
- DNAJC5 (DnaJ heat shock protein family (Hsp40) member C5)
- DCBLD2 (discoidin, CUB and LCCL domain containing 2)
- MCM3 (minichromosome maintenance complex component 3)
- MYEOV (myeloma overexpressed)
- DHX9 (DExH-box helicase 9)
- PRPF40A (pre-mRNA processing factor 40A)
- RPN1 (ribophorin I)
- RBM3 (RNA binding motif protein 3)
- MAGEA4 (MAGE family member A4)
- CYCS (cytochrome c, somatic)
- WTAP (WT1 associated protein)
- ALDH9A1 (aldehyde dehydrogenase 9 family member A1)
- KDM1A (lysine demethylase 1A)
- TOR1B (torsin family 1 member B)
- RRM2 (ribonucleotide reductase regulatory subunit M2)
- PMEPA1 (prostate transmembrane protein, androgen induced 1)
- RBM14-RBM4 (RBM14-RBM4 readthrough)
- TFRC (transferrin receptor)
- CNN3 (calponin 3)
- CCND3 (cyclin D3)
- PPP1CC (protein phosphatase 1 catalytic subunit gamma)
- SPATS2L (spermatogenesis associated serine rich 2 like)
- CDC123 (cell division cycle 123)
- TACC3 (transforming acidic coiled-coil containing protein 3)
- ARPC2 (actin related protein 2/3 complex subunit 2)
- HNRNPD (heterogeneous nuclear ribonucleoprotein D)
- IFITM2 (interferon induced transmembrane protein 2)
- YWHAQ (tyrosine 3-monooxygenase/tryptophan 5-monooxygenase activation protein theta)
